Organism: Homo sapiens
Source: DSigDB
Evidence: expression signature from Connectivity Map microarrays

Down in HL60 cells (2):
- LINC00273 (long independently transcribed non-coding RNA 273)
- EGR1 (early growth response 1)

Up in HL60 cells (12):
MT1E, MT1G, RCAN1, MT1HL1, SLC30A1, MT1M, MT2A, MT1P3, MT1F, ENAH, MT1X, MT1H

Up in MCF7 cells (8):
MT1F, MT1G, MT1H, MT1HL1, MT1P3, MT1X, MT2A, SLC30A1

Compound: betulin
